Organism: Homo sapiens
Source: Enrichr library RummaGEO DrugPerturbations 2025
Set type: genes differentially expressed after treatment with a drug or compound
Resource: https://rummageo.com/

Up-regulated or higher (19):
ANKRA2, CDKN1B, DND1, DUSP6, FMNL3, GPC6, KCNN4, KLHL6, NCEH1, NQO1, PNPLA8, SLC7A11, STK40, TAGAP, TRIB3, TRIM23, UBALD2, WDR25, ZKSCAN3

Down-regulated or lower (9):
SRSF5 TNFRSF6B BNIP3 MAT2A HMGCR PFKFB4 P4HA1 HMGCS1 IDI1

Set: GSE174498,GSE174500 2 V 4 ASPARAGINASE HUMAN
Study: GSE174498, GSE174500
